Set: CPC008 PC3 24H-BRD-K97936712-10.0
Species: Homo sapiens
Database: Enrichr library LINCS L1000 Chem Pert
Set type: genes differentially expressed after treatment with a drug or compound
Resource: https://clue.io/

Up-regulated or higher (17):
- NEU2 (neuraminidase 2)
- HLA-DRA (major histocompatibility complex, class II, DR alpha)
- PPIA (peptidylprolyl isomerase A)
- ENPP1 (ectonucleotide pyrophosphatase/phosphodiesterase 1)
- KCNMA1 (potassium calcium-activated channel subfamily M alpha 1)
- AKT1 (AKT serine/threonine kinase 1)
- ZNF329 (zinc finger protein 329)
- COPS8 (COP9 signalosome subunit 8)
- CPNE6 (copine 6)
- TMEM230 (transmembrane protein 230)
- CDKN2D (cyclin dependent kinase inhibitor 2D)
- BBIP1 (BBSome interacting protein 1)
- CDC14B (cell division cycle 14B)
- TBC1D1 (TBC1 domain family member 1)
- APMAP (adipocyte plasma membrane associated protein)
- HUNK (hormonally up-regulated Neu-associated kinase)
- COPS7B (COP9 signalosome subunit 7B)

Down-regulated or lower (11):
ZNF10, CLEC1B, MAN2B1, HFE, FBP2, TCEA2, LRP10, NOP14-AS1, ATXN7L1, ALDOA, ALPK3
